# AB-34-RQ73_0.1uM

Organism: Homo sapiens
Source: Harmonizome dataset NIBR DRUG-seq U2OS MoA Box Gene Expression Profiles
Set type: drug perturbation
Association: gene-drug perturbation associations by differential expression of gene following drug perturbation
Measurement: gene expression by RNA-seq

Dose=0.1uM, Oxaprotiline, Norepinephrine Reuptake Inhibitors targeting SLC6A2 (Novartis, 38207)

Increased expression (61):
FAU, RPL41, ROMO1, RPS27, RPL37A, MZT2B, RPL38, RPS19, RPS29, RPLP2, TMA7, COX5B, UQCR11, COX8A, RPS21, POLR2L, UQCR10, RPS15, RNF181, RPL28, TMEM109, RPL35A, MRPL13, UBA52, NDUFA9,
C19orf33, RPL39, COX6A1, PSMB6, GSTP1, SNRPD2, LGALS1, RPL18, ATOX1, NDUFA11, NAA38, RPS18, RPL18A, SSR4, RPL37, NDUFA3, COX6B1, RPL32, NDUFB8, RPS3, TMEM9, ANAPC11, MT1E, PSMB3, MRPL14,
BLVRB, TIMP1, POLR2F, UBC, RPS5, ZNHIT1, S100A2, HDGF, RPS10, COXFA4, CISD3

Decreased expression (13):
ATXN2 NFKBIA PKM TARDBP RXYLT1 MYL6 LRRC37B PPM1G CBX4 DAND5 KPNB1 TMED3 SF3B4

Link: https://pubchem.ncbi.nlm.nih.gov/compound/38207
